Activity-Guided Map Electrophile-Cysteine Interactions GSE137756 4
Homo sapiens, Enrichr library RNAseq Automatic GEO Signatures Human

Study: GSE137756
Set type: genes differentially expressed between conditions of a GEO RNA-seq study

Up-regulated or higher (250):
AACS, AARS1, ABHD17C, ABRAXAS1, AC245100.1, AK3, AMER1, ANKMY2, ANKRD6, ANKRD9, ANO10, AP4S1, APIP, ARHGAP5, ARL10, ARSG, ASL, ATF4, BAG1, BCL2L2, BEND3, BEX5, BRSK2, BRWD1, C11orf71,
C17orf107, C8orf88, CABYR, CACNA2D4, CACNB3, CALY, CCDC188, CCDC71L, CCDC88A, CCNG2, CD59, CDK2AP1, CFAP119, CGN, CHAC1, CHST14, CIMIP2A, CITED4, CKB, CMTM4, COXFA4L2, CPLANE1, CRIM1, CTNNAL1, CYB5R1,
CYP2U1, D2HGDH, DAPK2, DCBLD2, DENND2B, DENND3, DGKE, DLGAP3, DMKN, DORIP1, DPY19L3, EBAG9, EIF2S2, ENO3, EPB41L5, ERMARD, ERMN, EZR, FABP5, FAM149B1, FAM168B, FAM169A, FAM184A, FAM89A, FGFRL1,
FNIP1, FTL, GADD45A, GARS1, GCLC, GCLM, GCSH, GIPR, GPATCH2L, GPHA2, GPRASP2, GPSM1, GRM2, GRN, H2AC6, H3C6, HECTD2, HIP1R, HSBP1L1, HSPA5, IDNK, IL6ST, JRKL, KANK3, KANSL1L,
KANSL3, KIAA1958, KIZ, KLF6, KLF7, KLHDC8B, KRCC1, LARP1B, LBR, LCN12, LEPROT, LONRF1, LRP6, LYNX1, LYRM1, MAFG, MAFK, MAGEF1, MAJIN, MAP3K9, MAP4K5, MARVELD2, MCAM, MCM9, MEGF8,
MEIS3, MFSD2A, MIB2, MPP2, MPST, MSL1, MTHFD1L, MTMR9LP, MTRR, MXRA8, MYL5, N4BP2, NAT14, NEMP2, NLRX1, NOL3, NRSN2, NT5C2, NUDT16, ORAI3, PCCA, PCTP, PDE6B, PDXK, PELI3,
PHETA1, PHLDB1, PLCD1, PLEKHG2, PMAIP1, PPFIA3, PPP1R26, PPP4R1, PRDX6, PRKCB, PRNP, PRTFDC1, PRXL2C, PTER, PTP4A1, PURB, RAB11FIP5, RAB3B, RAPGEF2, RELL2, REV1, RHEB, RHOB, RNF224, RP11-291L22.9,
RP11-496H1.1, RRAS2, RTL8C, RWDD2B, SACK1H, SCARB1, SERINC5, SLC16A14, SLC19A2, SLC2A13, SLC39A10, SLC43A1, SLC43A2, SLC5A3, SLC66A2, SLC7A1, SNN, SNX30, SOBP, SOS2, SPG11, SPHK1, SPIRE1, SPTSSA, SRGAP2,
SRGAP2B, SS18L1, STKLD1, STON1, STPG3, STRADB, TARS1, TBK1, TEAD3, TEC, TEKTIP1, TJP2, TMEM192, TMEM38A, TMEM50B, TMEM86A, TRIM44, TRIM66, TSPYL2, TSPYL3, TTC3P1, TTC41P, TUBB4A, TWSG1, TXN,
UAP1L1, UGDH, WASF1, WDR26, XPO1, YWHAQ, ZBTB2, ZDBF2, ZFP41, ZFTA, ZFYVE9, ZHX2, ZKSCAN7, ZNF141, ZNF322, ZNF433, ZNF572, ZNF580, ZNF625, ZNF627, ZNF629, ZNF69, ZNF763, ZNF780A, ZNF844

Down-regulated or lower (250):
ABHD14A ABHD16A ABITRAM ACAP1 ADAM8 ADGRE5 ADORA2A ADSL AIP AMIGO1 AMPD2 AMZ2P1 ANAPC11 APBB1 APC APEX1 APOL3 ARFGAP1 ARHGAP31 ARHGEF1 ARID1A ARID3B ARMC7 ATG9A BACC1
BAG6 BATF BCL2L1 BCL7B BIN3 BLOC1S1 BTAF1 BTG2 BTN3A1 BUD23 CABIN1 CAMK2G CCDC107 CCDC191 CCDC57 CCDC88B CCM2 CCR7 CD27 CD3E CD40LG CD5 CD7 CDK10 CDK16
CDKN2D CENPBD2P CEP250 CHMP2A CHMP7 CIDEB CISD3 COASY COG4 COG7 CSK CTDSP2 CYB561D1 CYTH4 DAXX DBP DDIT4 DHX16 DLEC1 DNAAF5 DRAP1 DUS1L DVL2 ECE1 EEIG1
EIF4A1 EIF4E2 EIF5A ELOF1 EMP3 ERCC1 ERMAP FAM78A FANCD2 FANCI FBRS FERMT3 FGD3 FLT3LG FRMD8 GADD45B GMEB2 GMFG GPR68 HIGD2A HIRIP3 HLA-A HLA-F HNRNPA1 HNRNPM
IBA57 ICAM3 IDH3G IFT122 IFT172 IGFLR1 IL10RA IL16 IL27RA ITGAL JAK3 KAT2A KIAA0040 KIF22 KIF3B KLC4 LAIR1 LAS1L LASP1 LAT LEO1 LHPP LRRC8A LSP1 LTB4R
MAP3K14 MAST3 MCRS1 MDS2 MIDEAS MOB3A MON1A MTA2 MVP MYBBP1A MYO19 NDUFB8 NDUFV1 NELFCD NLRC5 NSMCE1 NUAK2 OLFM2 OPA3 P2RX4 PARP12 PARP16 PCCB PELP1 PEMT
PGAP3 PI4KB PLCB2 PNP POP7 PPIL2 PPP1CA PPRC1 PRDM10 PRKAB2 PSMB5 PSMB8 PSMB9 QTRT2 RABEP2 RABGGTA RABIF RAC2 RARA RBMX RBSN RGL4 RGS14 RGS19 RIN3
RINL RIPK1 RNF144A RNF44 RP11-673C5.1 RPS7 RUNX3 SARS2 SBF1 SEPTIN1 SIGIRR SLA2 SLC25A12 SLC35D1 SLC38A12 SLC39A13 SMAD3 SMG5 SMG9 SP110 SPRYD3 SRSF2 SSBP4 STK36 STRN4
SUMO3 SYNE3 SYTL1 TAB1 TADA2A TAF6 TAP1 TARBP2 TARS2 TBC1D10A TBC1D10C TCHP TET3 TFAP4 THOC6 THUMPD2 TMEM107 TMEM109 TMEM250 TMEM254 TMEM39B TNFRSF1B TRIM14 TRIM25 TRIM34
TRPV2 TTC31 U2AF1L4 UBA7 UBAC2 UBE4A UBXN11 UQCRC1 USP21 VARS1 VAV1 VPS26B VPS37C VPS72 WAS WIPF2 WSB1 XRCC1 YJU2 YY1 ZBP1 ZFAND2B ZNF200 ZNF428 ZNF821
